Genes Enriched In Control Vs Irradiated NSCs PMID29983386
Mus musculus, Enrichr library HDSigDB Mouse 2021

Study: PMID:29983386
Set type: gene signatures collected for Huntington's disease research
Resource: https://www.hdinhd.org/

Genes (362):
Acaa2, Edc3, Ccdc80, Nin, Fiz1, Lsm6, Hdac8, Mtss1, Cherp, Gon4l, Gemin5, Tent4b, Seh1l, Sh3glb1, Lrch1, Hivep2, Klf6, Guf1, Sema3c, Mtch2, Snrnp48, Pim3, Zbed4, B4galt1, Zfhx3,
Mfap3, Gnal, Clpx, Tfdp2, Sipa1l1, Bgn, Map7, Cpsf7, Cux1, Cfp, Ythdc2, Ube2g2, Tle3, Pou3f4, Nup155, Kansl1, Polh, Wasf3, Kcna1, Slc20a1, Slc38a1, Slc38a2, Jak2, Trim37, Hltf,
Lama2, Gnptab, Cul3, Gmcl1, Tnik, Grik2, Kdelr2, Scn2b, Eif2ak2, Ntrk3, Mcts1, Wwc2, Arl8b, Wdr17, Stard4, Actl6a, Ubqln1, Eapp, Yipf6, Kansl1l, Galnt2, Actr3b, Camk2n2, Mgat4a, Rasgrp3,
Map1b, Mcee, Tomm20, Eml5, Foxn3, Gdpd5, Abcd2, Meg3, Mrtfb, Apcdd1, Ppp1r12a, Tmem9, Golph3, Fxr1, Rala, Ap3d1, Ugt1a5, Kif5c, Slc25a36, Dnm3, Magi1, Klhl28, Sorl1, Dexi, Tpm3,
Ap3b2, Slc30a9, Pcdhb20, Slc39a10, Chmp1b, Rdx, Sin3a, Abl2, Srxn1, Pias2, Nap1l1, Med25, Cds2, Dcun1d1, Cdc37l1, Ssr1, Srsf6, Ykt6, Med20, Tmeff1, Lrrc28, Prss23, Tardbp, Ripor2, Nova1,
Cnot7, Abhd6, Nol4l, Micu1, Sult4a1, Lix1l, Sardh, Slit2, Spock3, Tnks, Trim27, Nkiras1, Erbin, Tspo, Map2k4, Podxl, Srsf1, Pcgf2, Pdia3, Rbfox1, Atp13a2, Rgs4, Capzb, Acat2, Copg1,
Zscan21, Gcfc2, Dock10, Gaa, Dnajc24, Gtf2ird2, Wdr53, Ddhd1, Mcm4, Syt1, Srgap2, Ncapd3, Cdon, Samd8, Ap1s2, Ugt1a1, Get1, Brwd1, Rc3h2, Spry4, Ttc28, Rab39b, Shkbp1, Cwf19l2, Mtfr1l,
Clmn, Paip2, Rab7b, Raf1, Zmym1, Exosc1, Ripk1, Amn1, Lcorl, Slc39a12, Endod1, Blvra, Avl9, Igfbp7, Nat8f6, Stag1, Csnk1g2, Utp4, Sart3, Rgs2, Nip7, Ywhah, Fam199x, Dnaja3, Cercam,
Kdsr, Ubqln2, Selenoi, Qdpr, Pex5l, Kcnip2, Orc2, Ccdc50, B3galt5, Neo1, Lancl1, Plcd1, Dpy19l1, Pskh1, Phf3, Lzts3, Klf9, Jag1, Sgcb, Foxp1, Clasp2, Bcap29, Pln, Grin2b, Ido1,
Ece1, Dpysl4, Slu7, Nlrx1, Rbm39, Kctd21, Flcn, Vipas39, Angpt1, Matr3, Tm6sf1, Rrm2, Setd7, Celf1, Trim28, Sox18, Ssna1, Asph, Prepl, Nsd3, Mrps27, Nudt2, Dzank1, Nmd3, Fn1,
Coq6, Unk, Smoc1, Ap1g1, Rnf103, Fbxo10, Mapkapk3, Akr1a1, Mmgt1, Cdh19, Nell2, Eps15, Herc2, Dhx16, Dcaf11, Spire1, Rsrc2, Pygl, Mks1, Snrpd3, Sptan1, Gart, Acbd3, Ago2, Atp6ap2,
Dnm1, Ddx47, Usp31, Tcf7l2, Nol8, Sorbs1, Bbx, Akt3, Stk38l, Ankrd40, Zxdc, Otud7a, Aopep, Slc37a3, Tpm4, Anapc15-ps, Nedd4l, Mterf2, Pdzd8, Myh10, Hip1r, Lrp4, Pard3, Med13l, Zkscan1,
Trip6, Gtf3c2, Aox1, Grwd1, Cdh10, Tdp2, Sh2d5, Pcmtd2, Fos, Dgcr8, Rbl2, Zbtb24, Qtman, Disp3, Snx13, Csnk1d, Pank2, Bloc1s6, Ola1, Tsga10, Kif5b, Jmjd1c, Prmt2, Gria1, Rfk,
Arap2, Scrn3, St6gal1, Ube2w, Apc2, Agfg1, Cpeb2, Rmdn3, Slc9a9, Tmx4, Rabep1, Dmac1, Tmem242, Josd2, Gabrg3, Bcor, Kif3c, Trio, Odf2, Ppt1, Ppp3r1, Golim4, Rbm33, Ttll7, Ank3,
Rsf1, Zfand6, Ugt1a9, Krt10, Tusc3, F2r, Naa30, Mecr, Cisd1, Inafm1, Cct4, Bcl7c
